Organism: Homo sapiens
Source: Enrichr library LINCS L1000 Chem Pert
Set type: genes differentially expressed after treatment with a drug or compound
Resource: https://clue.io/

Up-regulated or higher (80):
- ADAMTS5 (ADAM metallopeptidase with thrombospondin type 1 motif 5)
- ADIRF (adipogenesis regulatory factor)
- AHNAK2 (AHNAK nucleoprotein 2)
- AMIGO2 (adhesion molecule with Ig like domain 2)
- ANK3 (ankyrin 3)
- ANKRD10 (ankyrin repeat domain 10)
- ANKRD36B (ankyrin repeat domain 36B)
- ANXA4 (annexin A4)
- ARID5B (AT-rich interaction domain 5B)
- CAMLG (calcium modulating ligand)
- CCN2 (cellular communication network factor 2)
- CHIC2 (cysteine rich hydrophobic domain 2)
- CRABP1 (cellular retinoic acid binding protein 1)
- CRYAB (crystallin alpha B)
- CXADR (CXADR cell adhesion molecule)
- DAAM1 (dishevelled associated activator of morphogenesis 1)
- DCN (decorin)
- DKK1 (dickkopf Wnt signaling pathway inhibitor 1)
- DRC9 (dynein regulatory complex subunit 9)
- DUSP10 (dual specificity phosphatase 10)
- EGR2 (early growth response 2)
- EGR3 (early growth response 3)
- EMP1 (epithelial membrane protein 1)
- EPB41L4B (erythrocyte membrane protein band 4.1 like 4B)
- F13A1 (coagulation factor XIII A chain)
- F2R (coagulation factor II thrombin receptor)
- F2RL1 (F2R like trypsin receptor 1)
- FCGBP (Fc gamma binding protein)
- FOSB (FosB proto-oncogene, AP-1 transcription factor subunit)
- FZD7 (frizzled class receptor 7)
- GABRP (gamma-aminobutyric acid type A receptor subunit pi)
- GADD45B (growth arrest and DNA damage inducible beta)
- GALC (galactosylceramidase)
- GOLGA8H (golgin A8 family member H)
- GPNMB (glycoprotein nmb)
- GPRC5B (G protein-coupled receptor class C group 5 member B)
- GSE1 (Gse1 coiled-coil protein)
- HDAC6 (histone deacetylase 6)
- HSD17B2 (hydroxysteroid 17-beta dehydrogenase 2)
- IGFBP1 (insulin like growth factor binding protein 1)
- IL1B (interleukin 1 beta)
- IL6 (interleukin 6)
- INSM1 (INSM transcriptional repressor 1)
- IRS1 (insulin receptor substrate 1)
- IRS2 (insulin receptor substrate 2)
- ITPR3 (inositol 1,4,5-trisphosphate receptor type 3)
- KLF4 (KLF transcription factor 4)
- KLHL21 (kelch like family member 21)
- LETMD1 (LETM1 domain containing 1)
- LIF (LIF interleukin 6 family cytokine)
- LXN (latexin)
- MAFF (MAF bZIP transcription factor F)
- MFAP5 (microfibril associated protein 5)
- MGLL (monoglyceride lipase)
- MIR22HG (MIR22 host gene)
- MXRA5 (matrix remodeling associated 5)
- MYC (MYC proto-oncogene, bHLH transcription factor)
- MYO6 (myosin VI)
- NFAT5 (nuclear factor of activated T cells 5)
- NOTCH2NLA (notch 2 N-terminal like A)
- NR1D2 (nuclear receptor subfamily 1 group D member 2)
- NR4A2 (nuclear receptor subfamily 4 group A member 2)
- NT5E (5'-nucleotidase ecto)
- P4HTM (prolyl 4-hydroxylase, transmembrane)
- PLTP (phospholipid transfer protein)
- PODXL (podocalyxin like)
- PPFIBP2 (PPFIB scaffold protein 2)
- PROM1 (prominin 1)
- RIOK3 (RIO kinase 3)
- RPL36 (ribosomal protein L36)
- SFRP1 (secreted frizzled related protein 1)
- SRPX (sushi repeat containing protein X-linked)
- SWAP70 (switching B cell complex subunit SWAP70)
- TFPI2 (tissue factor pathway inhibitor 2)
- TLE1 (TLE family member 1, transcriptional corepressor)
- TM4SF1 (transmembrane 4 L six family member 1)
- TUT7 (terminal uridylyl transferase 7)
- WEE1 (WEE1 G2 checkpoint kinase)
- ZMIZ1 (zinc finger MIZ-type containing 1)
- ZNF165 (zinc finger protein 165)

Down-regulated or lower (97):
- IGHM (immunoglobulin heavy constant mu)
- MYBL2 (MYB proto-oncogene like 2)
- DHCR7 (7-dehydrocholesterol reductase)
- PCLAF (PCNA clamp associated factor)
- PEX11A (peroxisomal biogenesis factor 11 alpha)
- ALDH2 (aldehyde dehydrogenase 2 family member)
- HMGCS1 (3-hydroxy-3-methylglutaryl-CoA synthase 1)
- CBS (cystathionine beta-synthase)
- RFC2 (replication factor C subunit 2)
- PLAC8 (placenta associated 8)
- MX1 (MX dynamin like GTPase 1)
- NET1 (neuroepithelial cell transforming 1)
- TMEM14A (transmembrane protein 14A)
- MSMO1 (methylsterol monooxygenase 1)
- HSPA5 (heat shock protein family A (Hsp70) member 5)
- ACAT2 (acetyl-CoA acetyltransferase 2)
- RAB5IF (RAB5 interacting factor)
- YARS1 (tyrosyl-tRNA synthetase 1)
- GINS2 (GINS complex subunit 2)
- SMCO4 (single-pass membrane protein with coiled-coil domains 4)
- MSMB (microseminoprotein beta)
- ALDH1A1 (aldehyde dehydrogenase 1 family member A1)
- CYP51A1 (cytochrome P450 family 51 subfamily A member 1)
- PRKACA (protein kinase cAMP-activated catalytic subunit alpha)
- MTHFD2 (methylenetetrahydrofolate dehydrogenase (NADP+ dependent) 2, methenyltetrahydrofolate cyclohydrolase)
- RPN2 (ribophorin II)
- SC5D (sterol-C5-desaturase)
- PLOD2 (procollagen-lysine,2-oxoglutarate 5-dioxygenase 2)
- TARS1 (threonyl-tRNA synthetase 1)
- PSAT1 (phosphoserine aminotransferase 1)
- IDI1 (isopentenyl-diphosphate delta isomerase 1)
- EBP (EBP cholestenol delta-isomerase)
- SQLE (squalene epoxidase)
- SDF2L1 (stromal cell derived factor 2 like 1)
- PPP1R3C (protein phosphatase 1 regulatory subunit 3C)
- MCM5 (minichromosome maintenance complex component 5)
- MARS1 (methionyl-tRNA synthetase 1)
- IGKV4-1 (immunoglobulin kappa variable 4-1)
- IDH2 (isocitrate dehydrogenase (NADP(+)) 2)
- SNRNP25 (small nuclear ribonucleoprotein U11/U12 subunit 25)
- SKP2 (S-phase kinase associated protein 2)
- RRM2 (ribonucleotide reductase regulatory subunit M2)
- BNIP3 (BCL2 interacting protein 3)
- MCM6 (minichromosome maintenance complex component 6)
- EGLN3 (egl-9 family hypoxia inducible factor 3)
- SERPINA1 (serpin family A member 1)
- LMNB1 (lamin B1)
- CYB5A (cytochrome b5 type A)
- LAPTM4B (lysosomal protein transmembrane 4 beta)
- SCD (stearoyl-CoA desaturase)
- FASN (fatty acid synthase)
- NAT1 (N-acetyltransferase 1)
- ME1 (malic enzyme 1)
- CDC42 (cell division cycle 42)
- GGH (gamma-glutamyl hydrolase)
- NEFH (neurofilament heavy chain)
- IGKC (immunoglobulin kappa constant)
- NPY (neuropeptide Y)
- DTL (denticleless E3 ubiquitin protein ligase adapter)
- TUBG1 (tubulin gamma 1)
- P4HA2 (prolyl 4-hydroxylase subunit alpha 2)
- GALE (UDP-galactose-4-epimerase)
- POLE2 (DNA polymerase epsilon 2, accessory subunit)
- DDIT4 (DNA damage inducible transcript 4)
- SLC7A11 (solute carrier family 7 member 11)
- NEFL (neurofilament light chain)
- PGK1 (phosphoglycerate kinase 1)
- ENO1 (enolase 1)
- CSRP1 (cysteine and glycine rich protein 1)
- CYP4B1 (cytochrome P450 family 4 subfamily B member 1)
- MCM2 (minichromosome maintenance complex component 2)
- PDIA6 (protein disulfide isomerase family A member 6)
- MLLT11 (MLLT11 transcription factor 7 cofactor)
- ATAD2 (ATPase family AAA domain containing 2)
- MCM3 (minichromosome maintenance complex component 3)
- PHGDH (phosphoglycerate dehydrogenase)
- FADS1 (fatty acid desaturase 1)
- FEN1 (flap structure-specific endonuclease 1)
- MMP12 (matrix metallopeptidase 12)
- TK1 (thymidine kinase 1)
- EIF4EBP1 (eukaryotic translation initiation factor 4E binding protein 1)
- DHCR24 (24-dehydrocholesterol reductase)
- IFI44L (interferon induced protein 44 like)
- STAT1 (signal transducer and activator of transcription 1)
- LYZ (lysozyme)
- CKAP4 (cytoskeleton associated protein 4)
- JCHAIN (joining chain of multimeric IgA and IgM)
- PCNA (proliferating cell nuclear antigen)
- TTC39A (tetratricopeptide repeat domain 39A)
- SPON1 (spondin 1)
- CDC6 (cell division cycle 6)
- TMEM97 (transmembrane protein 97)
- CYCS (cytochrome c, somatic)
- ASNS (asparagine synthetase (glutamine-hydrolyzing))
- CCND3 (cyclin D3)
- TMPO (thymopoietin)
- NME1 (NME/NM23 nucleoside diphosphate kinase 1)

Gene list: LJP006 HS578T 24H-QL-X-138-3.33
